CSF1
Homo sapiens, Harmonizome dataset LINCS L1000 CMAP CRISPR Knockout Consensus Signatures

colony stimulating factor 1 (macrophage). The protein encoded by this gene is a cytokine that controls the production, differentiation, and function of macrophages. The active form of the protein is found extracellularly as a disulfide-linked homodimer, and is thought to be produced by proteolytic cleavage of membrane-bound precursors. The encoded protein may be involved in development of the placenta. Alternate splicing results in multiple transcript variants. [provided by RefSeq, Sep 2011] (NCBI Entrez Gene Database, 1435)

Link: https://ncbi.nlm.nih.gov/gene/1435
Set type: gene perturbation
Association: gene-gene associations by differential expression of gene A following perturbation of gene B
Measurement: gene expression by L1000 assay

Increased expression (250):
CDCA4, IGFBP5, CTSZ, SERPINA1, SLIT2, TPBG, PAK1, BEX1, MYBL1, CA2, DPYD, CTNNAL1, ALDH1A2, PLPP3, RB1, CPE, PEG3, SFRP1, OLFM4, RGS5, TMSB15A, KIF20A, BRD2, STC1, ANPEP,
ALB, SDC2, CCNB1, PDGFD, HMGCS2, IQGAP2, PTN, APOC3, GSTA1, THSD7A, PTCH1, DDAH1, KIF23, F13A1, STC2, SLC3A1, EPS8, TACC3, MECOM, BAG6, ACD, TFF3, APOA1, COL6A2, CD302,
TSPAN7, MPPED2, TMT1A, DNMT1, IGFBP1, ESR1, DNAJB6, ZW10, FBP1, ID2, PBK, DIO1, GNAS, MET, NELL2, ENPP2, MAFB, TWIST1, PRRC2A, SALL1, CCDC86, PCOLCE, EPHX1, IARS2, FGFR3,
MDFIC, KIF14, PDGFC, ALG8, SPINK1, S100A10, NPTX2, APOM, CAV1, XPO7, NEK2, CPVL, AOC1, LRIG1, GPC3, MAPKAPK5, HYOU1, PCDH17, FGG, CHMP4A, A2M, ESPL1, GSE1, NSD2, ARL6IP1,
RGCC, GRB14, NELL1, TIMP3, FLT1, MAN2A1, CERK, APOB, MATN2, FABP1, ADGRL4, INSR, APLP2, AGAP1, KMT2A, ALDOB, RNF4, TRPS1, SPC25, CAV2, FOXF1, HMGB1, RASA4, DDR2, PLEKHA1,
LRP12, VARS1, GTSE1, ZCCHC14, TSPAN5, BRD4, IRS1, FBXO5, THY1, SNX7, DYNLL1, SMAD7, NUCKS1, ADGRL2, THAP12, APOA2, ZNF395, PCBP2, TMEM176B, GBA1LP, GFRA1, TBL1X, CKAP2, GRIA2, MFHAS1,
PDLIM4, HP, FAM120A, COL15A1, CEBPA, SLC39A14, CDH11, ALDH6A1, HGF, VCL, VPS51, CEP55, CBX6, NECTIN3, CYP26A1, HHEX, PHACTR2, LRRFIP1, PDGFRA, TOX, FBXO11, SLCO1B3, IPO5, DEPTOR, UPP1,
ATP8A1, ARID1A, CEP57, WASF1, SNX1, FNDC3A, BCL6, IPO13, KLF7, COL6A1, ID1, ANKRD11, L1TD1, TRHDE, ISL1, NDC80, ESD, EIF1AY, TRIB3, ITGA4, GRPEL1, ASPM, RUNX1T1, CCL4, CHN1,
TENT4A, SERPINC1, SMC4, ABCC3, UGT2B4, TBC1D31, CCL13, GLUL, EIF4G1, PRPF8, GPR20, AMBP, ANO1, TNS3, MPZL2, CD40, DUSP7, CRABP1, TSPYL5, GLDC, CHN2, LEPR, CADM1, UAP1, AFG2B,
UNC119B, ADCY1, DBF4, NELFE, SHOX2, SKP2, USP7, PID1, MAML1, ATAD2, UBE2J1, AHSG, CDKN2C, PDPK1, HOXC6, GULP1, SEC62, ERG, ARG2, PURA, ZMIZ1, GET1, SLC2A2, DLG1, SPDL1

Decreased expression (250):
CSTA BAMBI PCNA TNFSF10 IFI27 IFI6 LTF CRYAB S100A8 ATF3 CASP10 SIK1 ALOX5AP OAS1 HERC6 AKAP12 ACOT9 CDKN1A FABP5 CXCL8 FABP4 IFI44L SRGN IFIT3 TLCD3A
S100A7 SAT1 MB PPP1R3C MX2 LXN IFIT1 TNFAIP3 SLPI PRUNE2 CXCL13 S100A9 LCN2 TUFT1 CAPN3 MX1 APOD CALML5 IKBKE PIP BIN1 HSPB8 PON2 AQP3 HOPX
RSAD2 CD55 INHBA NRIP3 MSRB2 ECM1 IL32 HSPB1 MYBPC1 COG7 LMCD1 PARP12 ARPP19 RTP4 PPP1R15A HMOX1 UBE2L6 NPIPB3 ISG15 THBS2 DDIT4 HERC5 ASNS DNAJC12 IFI44
BTG2 NLRP2 TSPO NNMT SNAP25 TRIM16 C1QTNF3 MMP7 OPTN LAPTM5 VAMP8 DES OCRL CD36 TRIM38 IGLL1 TCTA RAB9A FXYD3 TCIM TM4SF1 OAS3 XAF1 CCN2 BHLHE41
TRIM22 COMMD3 CXCL5 CEMIP LY6D TBC1D8 MAP7 MSMB AK1 PDLIM3 IER3 UGCG H2AC6 ELF3 HSPA1A NAMPT IFIT2 NXN CYBB GPRC5A IFI35 ISG20 TPM2 JUNB BCL2A1
TXNDC9 LGALS13 RPS4Y1 C3 HSPA6 SLN PDE4B CREG1 RCAN1 THBS1 SERPINB2 DUSP10 H1-2 EMX2 PDZK1IP1 BBOX1 LIMK2 DDX60 CTSS CYP1A1 TSC22D1 HSPA2 TUBA1A SLC15A2 TLR4
RGS1 PLA2G2A SLC16A6 SORBS1 LGALS9 SMPX USP18 MYO1C CEACAM5 TTN IRF7 FN1 BLVRB IL1B ARHGAP12 LBH CTSH LIF KRT23 SPON1 GIMAP4 SMCO4 SP110 METRN IL1RN
ALDH1A3 TCL1A MYL1 TPM4 PLBD1 ACTA2 MLLT11 TCAP CKM KRT14 SLC44A4 CXCL2 GPNMB BIRC3 DHDDS SPRR2B FRMD4B ACTA1 POF1B SLC31A2 EGR3 OASL C1S MEF2C MALL
PLIN3 MGST2 CHRDL1 CDC123 APOL1 CLU NIPSNAP1 HSP90B2P TNNC1 LGALS3BP GNPTAB BST2 OLR1 DZANK1 GYPC LYZ GUSBP3 STK38L CYB5A AVPI1 SERPINA3 NR4A1 TARBP1 PADI2 UROS
PTGES SAMD9 SVIL APOBEC3B DAPK1 RAB11FIP1 CXCL1 LCP1 C5AR1 KLHL41 ATP6V0E2 OAS2 PRG2 LDAF1 NPEPL1 ENO3 CETN2 TASP1 SESN1 OSBPL9 IRS2 SH3TC1 GSDMB TUBB2A ENAH
